Gene set: BD-39-KG21_0.01uM
Species: Homo sapiens
Database: Harmonizome dataset NIBR DRUG-seq U2OS MoA Box Gene Expression Profiles
Description: Dose=0.01uM, Selegiline, MAO-B Inhibitors targeting MAOB (Novartis, 26757)
Link: https://pubchem.ncbi.nlm.nih.gov/compound/26757
Set type: drug perturbation
Association: gene-drug perturbation associations by differential expression of gene following drug perturbation
Measurement: gene expression by RNA-seq

Increased expression (47):
- UQCRQ (ubiquinol-cytochrome c reductase complex III subunit VII)
- RPS21 (ribosomal protein S21)
- RPS29 (ribosomal protein S29)
- UQCR10 (ubiquinol-cytochrome c reductase, complex III subunit X)
- RPS12 (ribosomal protein S12)
- TMSB10 (thymosin beta 10)
- ATP5F1E (ATP synthase F1 subunit epsilon)
- RPS27L (ribosomal protein S27 like)
- RPS17 (ribosomal protein S17)
- RPS27A (ribosomal protein S27a)
- RPS23 (ribosomal protein S23)
- RPLP2 (ribosomal protein lateral stalk subunit P2)
- UBA52 (ubiquitin A-52 residue ribosomal protein fusion product 1)
- RPL35 (ribosomal protein L35)
- RPL34 (ribosomal protein L34)
- POLR2L (RNA polymerase II, I and III subunit L)
- RPL27A (ribosomal protein L27a)
- RPS13 (ribosomal protein S13)
- RPL39 (ribosomal protein L39)
- DYNLL1 (dynein light chain LC8-type 1)
- NDUFA9 (NADH:ubiquinone oxidoreductase subunit A9)
- NDUFC2 (NADH:ubiquinone oxidoreductase subunit C2)
- LRR1 (leucine rich repeat protein 1)
- RPL38 (ribosomal protein L38)
- PRDX5 (peroxiredoxin 5)
- CCNB1 (cyclin B1)
- POMP (proteasome maturation protein)
- UQCR11 (ubiquinol-cytochrome c reductase, complex III subunit XI)
- HSP90AB1 (heat shock protein 90 alpha family class B member 1)
- UQCRH (ubiquinol-cytochrome c reductase hinge protein)
- OST4 (oligosaccharyltransferase complex subunit 4, non-catalytic)
- COX6B1 (cytochrome c oxidase subunit 6B1)
- TMEM256 (transmembrane protein 256)
- COX7A2 (cytochrome c oxidase subunit 7A2)
- RPL22 (ribosomal protein L22)
- COX6C (cytochrome c oxidase subunit 6C)
- EIF4A3 (eukaryotic translation initiation factor 4A3)
- ANXA1 (annexin A1)
- RPL27 (ribosomal protein L27)
- FAU (FAU ubiquitin like and ribosomal protein S30 fusion)
- MT1E (metallothionein 1E)
- ATP5MC1 (ATP synthase membrane subunit c locus 1)
- RBM8A (RNA binding motif protein 8A)
- RPS16 (ribosomal protein S16)
- LRRC47 (leucine rich repeat containing 47)
- TMEM258 (transmembrane protein 258)
- RPS3A (ribosomal protein S3A)

Decreased expression (38):
RPL11, PPDPF, MYL6, NFKBIA, LRRC37B, RXYLT1, RBPJ, SF3B6, CDC20, PDHA1, KRT81, CHAF1A, CALM3, SPG21, PKM, EIF2AK1, GOLGA4, KIF5B, CMTM3, DNAJC11, PPM1G, C1orf216, FSCN1, ZNF740, DGCR2,
NOP53, MAGED1, PLXND1, TARDBP, TOP3A, UBAP2, RPL4, ELAC2, IMPDH1, PMEPA1, ATN1, HRNR, LRP10
